Organism: Homo sapiens
Source: Enrichr library LINCS L1000 Chem Pert Consensus Sigs
Set type: genes differentially expressed after treatment with a drug or compound
Resource: https://maayanlab.cloud/sigcom-lincs/#/Download

Up-regulated or higher (243):
LDLRAD4, CAMSAP2, KRT5, LRP2, UROD, HEY2, DNAJC12, GALNT14, MSX1, TSPAN13, PCSK1N, ANKRD6, PCLO, FAM149A, PLXNC1, ACSM3, TFEC, FAM117A, TLR3, POLD4, KCNJ16, CRISP3, DUSP5, OSBPL10, GLDC,
SLC2A5, TOR3A, ZNF586, KAZN, ITGA4, SERPINE2, OGFRL1, SAP30, CYTIP, SLC15A2, NUDT4, PPM1A, TAP1, CRIP2, EXT1, JCHAIN, TMX4, YPEL5, PRKAR2B, FSCN1, KATNA1, CRYM, HERPUD1, MGAM, ASXL2,
CASP10, NPY1R, DENND1B, NT5E, MTCL1, ENPEP, ACTC1, SFRP4, CYBRD1, KANK1, CD58, MYLIP, CXCL14, PDP1, SPINT2, SLC38A2, UPK1B, ANKRD10, XYLT1, PPP2R5E, KCNS3, CLU, IGFBP5, VPS35L, HDAC9,
CHST2, LAMA5, PAK1IP1, PAN2, BDNF, RBBP8, POLG2, TPD52L1, FRZB, PKP4, CXCL12, CLIC2, AKAP12, OLFM1, PLIN2, BEX4, NNMT, CDS2, HK2, PLPP3, NME7, ALDH4A1, ENPP4, PPP1R3C, RAP1GAP2,
PLPP1, LXN, MGLL, BLNK, GMPR, RAB29, SYT1, LY6E, DLD, CENPU, FHL1, CHRDL1, ARMCX2, PLK1, ARHGEF3, ZNF652, LTF, ZNF93, TFPI2, ATMIN, PTGIS, SOX17, NFE2L1, SPOCK1, NANOG,
IFT27, PLEKHF2, ZNF544, CEP350, RBKS, MAST4, CDK14, SRGN, RTN1, CCNG2, REEP1, SPATS2, KIAA0040, EIF2AK3, DKK1, UVRAG, PAK1, PIK3R1, ZMYM2, FBXL7, RRAGC, HSPA13, CPB1, UGCG, ARID4A,
SLC17A3, ABL1, RAI2, IGFBP6, BFAR, KHDRBS3, SDC2, VAMP8, GLIPR1, EDN1, MYCN, CRYAB, HBB, IDO1, STX3, DOP1A, ADIRF, S100A8, VTCN1, FLT3, ITGAE, HBD, ANKMY2, TMEM131, TCTA,
FABP4, EMX2, BBOX1, TRIB2, GUCY1A1, SLC35A5, MAGEB2, DEFA4, HHEX, CYP4B1, NME4, DCLK1, EIF1B, SORBS2, SLC30A1, ZBTB18, STK38, TMEM50B, MNAT1, ECM2, CD38, FAM3C, SCPEP1, AFF1, EAF2,
TMEM243, ACAT2, RETREG1, NPTX2, FGF13, NTRK2, ARMCX1, CHST12, SLC22A5, CD40, SCGB2A2, MMADHC, ZNF264, ATP10D, NELL2, TIAL1, PRAME, HIRA, KCNJ15, TBC1D9, HSD17B11, PROM1, RTP4, GULP1, AKR1C3,
ZFPM2, MELK, CAST, HLA-DOB, GMNN, SCGB2A1, DYRK3, MAP7, ASRGL1, TRAPPC3, DNAJB9, CALD1, CD200, SCGB1D2, RABGAP1L, PCOLCE2, ARG2, MFAP5

Down-regulated or lower (246):
C5AR1, CCL20, CD14, VPS72, HLA-DQA1, FOXG1, IFI30, COL6A1, FERMT1, E2F2, TRIP13, SFTPC, HMGCS1, C1QB, DPYSL3, STAB1, FGG, TYRP1, CHEK1, RHOBTB3, TM4SF1, BST2, NOTCH3, IL17RB, SPINK1,
CD99, ATF3, COL5A2, EGR3, SORD, LCK, PABPC3, DLK1, PTGS2, MARCO, EIF4G1, SRSF1, RCN1, IFI27, PI3, MRPS16, ABLIM1, ALDH5A1, FCGBP, PLAUR, MACF1, CWH43, ALOX15B, SLC12A7, EIF5B,
GOLM1, F13A1, CORO1A, REG3A, LGR5, PLS3, SOBP, GPC3, COL6A2, SDC4, AOPEP, CD4, IFITM1, STUB1, PRDX1, IKBKE, MAGEA12, ASPH, PIK3C2B, IRS2, RELN, COL9A3, SERPINB4, HDGF, MICAL2,
UGT2B4, RGS2, AQP9, SIGLEC1, STXBP2, TSPAN8, NACC2, CTSH, MAGEA1, EVI5, MYC, NEBL, PTCH1, KLK11, SCGB1A1, CKB, IFITM3, LGALS4, SORBS3, COL15A1, SULT1A1, NR2F1, CLCA1, VIL1, TNFRSF10B,
DSP, MMP1, SFTPA2, SERPINF1, JAM3, SLC25A3, SLC26A3, AKR1B10, MOXD1, CCNB1, S100A10, TYMP, TREM1, IGFBP1, NBL1, PFN2, RGCC, CIAO2B, ROBO1, GNG10, CD3D, UBE2E3, MAGEA6, KLK10, ANXA11,
PDE3B, SRSF5, HGF, TLR4, ADAP1, SLC16A6, NKX2-1, GPRC5A, RUVBL1, GABRE, FOXA1, DMD, LEF1, PSMD10, ARHGEF12, COLGALT1, KLK6, APOA2, ALDH1A3, C3AR1, MKNK1, FOSB, BIK, TGFBI, SCML1,
SPOCK2, TFF3, KCNJ2, SPINK4, ITK, CPS1, PAEP, TF, CCL18, SLC39A4, COL1A2, RELB, UGT2B17, C1QA, CHP1, PRDX2, COL6A3, CST3, CYFIP1, F3, S100P, SLC2A3, EPS8L3, SNX7, EPB41L4B,
ATP10B, MTR, IL27RA, PLXNA1, ASS1, PPIF, SMCO4, TCF7, FGFBP1, CALML5, TBX3, MRC2, PKP2, CIB1, MAGEA3, R3HDM4, SERPING1, CD163, SFTPB, ADGRL2, SVIL, SLC25A15, UGT2B28, VDAC2, CFTR,
SCD, RFC2, FABP1, CSF1R, IKZF1, INPP5A, PAX6, PCOLCE, PGGHG, CRTC3, TNS3, BEX3, DLG5, IFRD2, LCN2, NSMF, GSTT1, ITGAV, S100A11, COX6C, CH25H, ENC1, CNBP, TAGLN2, WWC3,
NUCKS1, IL32, CDC42SE1, LTB, DLX2, IFITM2, GPX2, EGR1, CXCL8, EIF2S3, CDKN2A, SERPINA1, SLC6A14, DSG1, CEACAM5, AGR2, CCN1, IL1R2, COL3A1, CAPN2, LCP2

Gene set: W-7
